# LJP005 A549 24H-mitoxantrone-3.33

Organism: Homo sapiens
Source: Enrichr library LINCS L1000 Chem Pert
Set type: genes differentially expressed after treatment with a drug or compound
Resource: https://clue.io/

Up-regulated or higher (182):
AAMDC, ABHD4, ACTA2, ADAMTS5, ADO, ADRB2, AKAP8L, ALDH5A1, AMOTL2, ARMCX1, ASS1, ATF3, ATMIN, BCL10, BEX4, BHLHE41, BLCAP, BRD2, BST2, BTG2, C6orf62, CCDC90B, CCDC92, CCL18, CCL5,
CCNG2, CDC42EP3, CDKN1A, CEBPA, CES2, CFB, CHIC2, CHMP5, CITED2, CLEC2B, CLGN, CMAHP, CPM, CSRNP2, CXCL13, CYB5R1, DHRS2, DSP, DUSP14, DUSP2, DUSP6, DUSP7, DYRK3, EFNB2, EGR1,
EGR2, ETV5, EXOSC4, F13A1, F8, FABP4, FAS, FEZ2, FOSB, FOSL1, FOSL2, FOXO4, FUCA1, FZD6, G0S2, GADD45A, GATA2, GATA3, GLS, GOLGA8A, GOLGA8B, GOLGA8H, GPER1, GPX3, GSDME,
GSTM3, H2AC6, H2BC12, H2BC5, HCP5, HLA-A, HLA-B, HLA-C, HLA-DQA1, HLA-E, HLA-F, HLA-G, HOMER3, HOXA5, IER2, IER5, IFI27, INPP1, ITGA3, JUNB, KDSR, KLF4, KLHL24, KLHL9, KRT14,
KRT17, KRT23, KRT5, KRT6A, KRT6B, LGALS3BP, LY75, MAB21L1, MAF, MAFB, MAFF, MAGED2, MICALL1, MIR22HG, MS4A4A, N4BP2L2, NCF2, NINJ1, P4HA2, P4HTM, PCDH7, PDLIM4, PEG3, PHLDA2, PI3,
PLA2G15, PLAT, PLXNA1, PMAIP1, PODXL, POSTN, PPIF, PSMB8, PSMB9, PTGER4, PTN, PTX3, RALGDS, RAMP1, RBKS, RRAGD, RSL1D1, RUNX1T1, S100A2, SCPEP1, SELENOP, SERPINB5, SERPINE1, SESN1, SFN,
SLC25A4, SLC31A2, SLCO3A1, SLFN12, SMG8, SNAI2, SNAPC1, SOX9, SPATA20, SULT1A1, TAP1, TENT5A, TIGAR, TIMP1, TKTL1, TNFRSF10B, TOB1, TOR1A, TP53I3, TP63, TRIAP1, TRIM22, TRIM29, TSC22D3, TUFT1,
TWIST1, TXNIP, UBL3, VDR, VEGFA, ZMAT3, ZNF529

Down-regulated or lower (185):
AARS1, ADAM10, AEBP1, AGR2, AKAP12, AKR1C1, AKR1C3, ALDH1A1, ALDH3A1, AMD1, ANP32E, ASPM, AURKA, AURKB, BIRC5, BLM, BRCA1, C4BPA, CBS, CBX5, CCNA2, CCNB2, CDC20, CDC25A, CDCA3,
CEACAM6, CENPE, CENPF, CENPU, CFH, CHEK1, CIT, COBLL1, COL5A2, CP, CREB3L2, CRYM, CSGALNACT1, CST1, CXCL1, CXCL5, DCN, DHRS3, DLGAP5, DNM1, DOCK4, DPYSL2, DSCC1, DTL, ECT2,
EHBP1, EIF5A, ELAVL1, ENO1, ENOSF1, EXO1, FABP5, FABP7, FANCI, FGA, FGB, FGG, FOXM1, GINS1, GINS2, GPX2, GRB14, HBB, HBD, HELLS, HJURP, HMMR, HNRNPA2B1, HNRNPA3, HNRNPDL,
HPRT1, ID1, IGFBP4, IMPA2, IPO7, KIF11, KIF14, KIF15, KIF18B, KNTC1, LCN2, LEF1, MAD2L1, MAP7, MBNL1, MCM10, MCM2, MCM3, MCM4, MCM5, MCM6, MCM7, ME1, MGLL, MID1,
MKI67, MSH6, MTHFD1, MUC5B, MYO10, NAP1L1, NCAPG, NCAPG2, NCAPH, NCOA3, NETO2, NME4, NR2F2, NR3C1, NTS, PAICS, PAPSS2, PBK, PCLAF, PCOLCE2, PCSK1, PDE4B, PDLIM5, PDS5A, PECR,
PFAS, PFKP, PGD, PHGDH, PLA2G2A, PLCXD1, PLIN2, PLK1, PLK4, POLD2, POLE2, PON3, PPFIBP1, PRC1, PRIM1, PRKDC, PSAT1, PSD3, PYCR1, RAD54B, RAP1GAP, RBM3, RBPMS, RFC2, RHOBTB3,
RRM2, S100P, SEPHS1, SEPTIN11, SLC4A1, SLC7A11, SMC4, SNAP25, SPC25, STAG2, STEAP1, STMN1, SYT1, TCF12, TCN1, TESC, TGFBI, TGFBR2, TGM2, TIMELESS, TK1, TM9SF3, TMED10, TOP2A, TOP2B,
TPR, TSPAN13, TTK, UCHL1, UPF2, VCAN, VRK1, VRK2, YKT6, YWHAH
